Organism: Homo sapiens
Source: Enrichr library LINCS L1000 Chem Pert
Set type: genes differentially expressed after treatment with a drug or compound
Resource: https://clue.io/

Up-regulated or higher (59):
CTRB2 KIAA0509 HAVCR1 MLLT11 SEC61A2 KPNA6 MPP3 CRB1 FUT9 CRCT1 NFIB ABI2 LAMC3 PGRMC1 AHCYL2 BOP1 F3 ABCC6 LHCGR NAV2 NPRL3 CCDC86 IL27RA SNTB2 C2CD2
KCNK15 MCTP1 PGGT1B KARS1 FGFR4 XK CDC42 CD36 ITGA4 CTNNA1 BCKDHB ABCA1 TM6SF1 FTSJ1 PPP1R7 CNOT8 TAPBPL MVB12B PGAM1 NRXN2 DTNA ITCH CNOT3 CA14 ATG4A
AKAP13 CEP85 ANAPC5 TM4SF1 SOS2 AP2S1 KRIT1 AIF1 GCAT

Down-regulated or lower (54):
- ACTL7A (actin like 7A)
- AIMP2 (aminoacyl tRNA synthetase complex interacting multifunctional protein 2)
- ALMS1 (ALMS1 centrosome and basal body associated protein)
- ALPG (alkaline phosphatase, germ cell)
- APOC4 (apolipoprotein C4)
- APOD (apolipoprotein D)
- ASGR2 (asialoglycoprotein receptor 2)
- ASH1L (ASH1 like histone lysine methyltransferase)
- ASPH (aspartate beta-hydroxylase)
- ATOX1 (antioxidant 1 copper chaperone)
- ATP6V0E1 (ATPase H+ transporting V0 subunit e1)
- B4GALT7 (beta-1,4-galactosyltransferase 7)
- BABAM2 (BRISC and BRCA1 A complex member 2)
- BEX4 (brain expressed X-linked 4)
- BRCA2 (BRCA2 DNA repair associated)
- CACNG4 (calcium voltage-gated channel auxiliary subunit gamma 4)
- CACNG5 (calcium voltage-gated channel auxiliary subunit gamma 5)
- CD69 (CD69 molecule)
- CDC40 (cell division cycle 40)
- CELSR3 (cadherin EGF LAG seven-pass G-type receptor 3)
- CNTNAP1 (contactin associated protein 1)
- COL8A1 (collagen type VIII alpha 1 chain)
- DCAF11 (DDB1 and CUL4 associated factor 11)
- DHRS2 (dehydrogenase/reductase 2)
- DIAPH2-AS1 (DIAPH2 antisense RNA 1)
- DPYD (dihydropyrimidine dehydrogenase)
- DUSP1 (dual specificity phosphatase 1)
- EDNRB (endothelin receptor type B)
- EIF4A1 (eukaryotic translation initiation factor 4A1)
- EIF4G3 (eukaryotic translation initiation factor 4 gamma 3)
- ELN (elastin)
- FOXG1 (forkhead box G1)
- GAP43 (growth associated protein 43)
- GM2A (ganglioside GM2 activator)
- HHEX (hematopoietically expressed homeobox)
- HTR1A (5-hydroxytryptamine receptor 1A)
- ITGA8 (integrin subunit alpha 8)
- KLHL26 (kelch like family member 26)
- MAGEC3 (MAGE family member C3)
- OXA1L (OXA1L mitochondrial inner membrane insertase)
- PKP1 (plakophilin 1)
- POU5F1P4 (POU class 5 homeobox 1 pseudogene 4)
- PPIG (peptidylprolyl isomerase G)
- PRG4 (proteoglycan 4)
- PSMA7 (proteasome 20S subunit alpha 7)
- PSMC6 (proteasome 26S subunit, ATPase 6)
- RAB27A (RAB27A, member RAS oncogene family)
- RPAIN (RPA interacting protein)
- SIRT5 (sirtuin 5)
- SNAPC5 (small nuclear RNA activating complex polypeptide 5)
- SPAG7 (sperm associated antigen 7)
- TGFB3 (transforming growth factor beta 3)
- TPGS2 (tubulin polyglutamylase complex subunit 2)
- ZNF862 (zinc finger protein 862)

Gene list: CPC006 HEC108 6H-BRD-K35716340-12.0
